# CCL19

Organism: Homo sapiens
Source: Enrichr library LINCS L1000 CRISPR KO Consensus Sigs
Set type: genes differentially expressed after knockdown, knockout, mutation or overexpression of the named gene
Resource: https://maayanlab.cloud/sigcom-lincs/#/Download

Up-regulated or higher (245):
MMP2, COMMD10, CNPY2, RBPMS, LIMS1, BHMT2, SPRR1B, RPS6KA3, UBE2E3, MTX2, HMGCS1, PON3, PON1, PIGP, CD93, CPB1, COPA, OAZ1, RETREG1, ID2, HOXC6, CDCA4, NR0B1, AMOTL2, MAGEA4,
MARK1, WFDC2, LYST, STIP1, ANXA5, HSPB8, SRSF5, MRPS28, CYB5R2, MYC, TMEM45A, SRSF6, LUM, SOX11, TRAM1, AHNAK2, CADM1, RAB1A, RHOA, CA2, GAB2, AK2, IL13RA2, CRYZ, ADIPOQ,
RPL10, MNAT1, DSG1, WDR26, SERPINB3, HOXB6, ADAMTSL3, DDX21, EPHX3, RXYLT1, RAB38, TFAP2C, S100A2, USP15, NVL, GRP, THBS2, CD164, KPNB1, ADIPOR2, CALCA, KLK7, MAFB, TMEM230, KRT17,
CRCT1, RBMS1, ENPP2, PALMD, PEG10, PTPN13, EGLN3, HACD3, RBM5, DKK2, KRT1, SPRR1A, XPO7, SPRR2B, CD34, TMPRSS3, PAFAH1B1, CCNC, SLC39A6, GPR37, EIF5, GOLPH3, BTBD3, APEX1, SCEL,
ANO1, MAGEA1, SLC38A2, TGFBI, EZR, HMGN3, ENSA, FZD6, PPL, COL11A1, MBL2, TRIB3, VPS4B, VPS72, DCLK1, TWIST1, FGA, MAGEA12, FASTKD1, ZNF750, NRN1, CPS1, CTSV, CCNL1, NEK7,
ACTB, SERPINA5, HAL, ALB, SERPINB7, TNS3, GCH1, MNDA, PSMA3, CAV2, MRPS30, CFH, HOMER2, AP1S2, MECOM, GLRX, KHDRBS3, ESR1, CTSC, CYP2C8, PCSK6, SERPINB9, SHTN1, ELOVL4, ITSN2,
MSX1, RGS5, CCT5, DEFB1, SERPINB4, PAPOLA, ADH1B, WDR7, MAB21L1, SRSF1, PTGER3, RAB5IF, FNBP1, KMT5B, CANX, ORMDL2, NIT1, DNAJA3, ZNF207, STK39, GULP1, TAF9B, DICER1, ECHDC1, MAP3K7CL,
ADGRG2, HSPA6, ZBTB35, SNRPB, REEP1, LEPROTL1, HSPA1A, MAN2A1, ARHGAP12, KLK5, CD55, KLF6, UBR4, IFI44L, DNAJA1, TXLNA, RIN2, FLG, GRHPR, RNF34, SERPINB2, TMSB15A, ACTR10, POLR3K, TCF12,
CEBPA, ACKR3, F9, CXCL10, EMP1, CYB5A, NARS2, REEP5, PTER, PXDN, CD99, CAV1, CAVIN3, BST2, MS4A6A, ESYT1, SPP1, AMDHD2, TASOR2, DAPK1, CCN3, ERBB3, CST6, CRIP1, PDZD2,
F13A1, PBK, TNFRSF10B, BCHE, SSPN, PNN, STC2, KRT23, HPD, ANOS1, CNPY3, BEX1, MYO1B, CALML5, ETS2, LAIR1, CP, TENT5A, MCL1, CX3CR1

Down-regulated or lower (249):
BTK, TSPO, CDH17, PITPNC1, PPP1R16B, TAF15, CALB1, PRKCA, PIP5K1B, ACP5, RAI14, ARHGEF9, GPNMB, TFF1, RUBCNL, GSDME, DPEP1, NEBL, ACSM3, HBQ1, CALML4, GRB7, SPRED2, VIL1, GPX2,
NID2, SPRY2, PTX3, NUDT9, CYP1B1, FGFR4, SLC44A4, FAM107A, GNA11, CCND2, NPM3, SLC15A2, RARRES1, GALNT10, OLFM4, PADI2, ALCAM, SPINK4, RCN1, GPD1L, NEO1, HIRA, HMGCS2, TPSAB1, IGFBP5,
ADAMDEC1, PCP4, GPM6A, BAX, FTH1, KRT19, SCD, NME4, APOD, GALC, DNAJC7, CD48, HSD11B2, CXCL1, PLA2G7, MMP9, CAPG, BPI, PCSK1N, CTSW, ADAM9, NOX1, CLDN8, TRIB2, HMGA1,
NBL1, PGAP3, PTPRK, TNFRSF17, FGFR3, CD177, BASP1, ZBTB18, EFNB2, IKBKE, GNAL, P2RX5, BCL2A1, MED24, DAXX, LAMB1, IQSEC1, DEFA4, VAV3, NOTCH1, PDE8B, SPINT2, ZNF329, PRG2, LCN2,
NR2F1, HERPUD1, DGKZ, PTPRD, HBZ, ZBTB16, FABP1, MUC2, ACSL5, KIAA0513, MSMB, IL7R, ARL4C, FCGBP, FXYD2, FLOT2, CPSF4, TST, POSTN, GATAD2A, PCDH9, SRPX, SLC4A4, SMTN, CHST2,
GTPBP1, ZNF580, MAP3K5, TMEM158, SPOP, CHI3L1, ITGB4, SCPEP1, SOSTDC1, COBL, ITGA8, CORO1A, CNR1, PLAAT4, REG3A, SERPINE2, ACE2, CD38, KLRB1, BAMBI, MMP7, CTSD, TIMM22, SPOCK2, CPA3,
EAF2, LGALS3, CRISP3, STAT4, CLDN3, DEFA6, GGT1, KCNJ16, SATB2, SELENBP1, PDE9A, IDH2, SAT1, GMPR, PIK3CA, IL2RG, HS2ST1, RRAGD, KRT20, ZFP36L2, LXN, PRUNE2, LRP4, AREG, CCRL2,
COCH, CA12, VIPR1, ATP8A1, CD3D, PIGR, PPOX, TPSB2, DIPK1A, BMP4, VOPP1, IGFBP4, UBE2L6, G6PD, GMNN, TLK2, GPA33, CEACAM8, CXCL12, NTS, MARCKSL1, PRR5, LTF, RNF43, TARP,
CLIP2, ARHGAP22, SF3A2, ABCC4, SRGN, CCDC47, CRYM, SMURF2, TBC1D31, SFRP4, CUTA, CD9, WFDC1, HEPH, CLC, PHACTR1, JCHAIN, HTRA1, MMP12, POU2AF1, XYLT1, LEFTY1, DHRS11, CCL5, FASN,
DEFA5, TRAPPC6A, HNRNPA0, ARHGAP6, FAM171A1, CXCL3, CST7, IGLL1, CAMP, METRN, TMPRSS2, ARPP19, AOC1, NRCAM, PTK2B, SLAMF7, S100P, CRYBG1, CYTIP, SNCA, GALNS, MAOA, CSGALNACT1, PARM1
